BRD-K77041516
Homo sapiens, Harmonizome dataset LINCS L1000 CMAP Chemical Perturbation Consensus Signatures

Set type: small molecule perturbation
Association: gene-small molecule associations by differential expression of gene following small molecule perturbation
Measurement: gene expression by L1000 assay

Increased expression (217):
WDR26, GDF15, KHSRP, ZER1, LRRFIP1, SLC38A1, FARP2, SCAMP5, UBE2O, GARS1, PPP1R10, ZSWIM8, STIMATE, MIA3, TSPYL2, ZNF507, PRR36, TTC17, CDC34, TAX1BP1, ACAP2, ARHGAP33, ZNF281, SPAG1, TAOK3,
SEC24C, FEM1B, BRD4, ERBB3, WIPF2, NOL4, C2CD2L, OVGP1, ZNF654, DGS2, CDK11A, SQOR, LRRN2, CSPP1, KDM5C, SERPINB7, SFT2D2, NT5E, HOOK1, PTPRR, GCLC, NKRF, ZNF432, PI4KA, NPTX2,
FLRT1, SRSF11, NLRP2, YTHDF2, FOXO3, TRIP12, MARF1, PLAG1, SLC38A2, SNRK, ITGB1BP2, EP300, AFF1, THOC2, CDH13, WRAP73, TRIM52, RMND5A, RBBP6, GON4L, CSRNP2, TFRC, LPIN2, MRTFA, MAB21L4,
CHODL, MC4R, DMPK, KCND2, RAPGEF2, KCNB1, NBR1, CETN1, ATG2A, HECA, SAFB2, RBM38, DPP6, SREBF2, MYD88, EDRF1, KCTD13, ZNF671, BRD1, CALCOCO1, KLK8, RUNX3, SF3A1, POLR2A, RPP38,
ATG9A, EPRS1, ERGIC2, GCC1, AOC2, CADPS2, EIF4A2, MBNL1, PTGS1, MAST2, CCNE1, PASK, IK, TENT5C, ETFDH, ATG4A, CAMK2G, PLEKHM1, PMM1, RCOR1, ODAD2, MICAL3, ARPC2, UPK3B, PMAIP1,
ATP6AP2, GOLGA8H, YY1AP1, ADAP1, SGMS1, GLS2, WNK1, ENDOU, RYR2, SND1, RESF1, DDI2, SEC62, CHCHD7, LTN1, USP9X, GRHL2, ACO2, FAM53C, KHDC4, API5, MED23, MMUT, TUT7, TTC21B,
OS9, WASF2, MORC2, NAPA, USP15, OPTN, KCNMB2, TOB2, COL15A1, MIR22HG, XKR8, UBN1, ICMT, ZXDC, RNF123, BRD8, MARCHF8, SPATA2, ST13, STAP2, SOX13, UBE3A, ASRGL1, LGR4, APP,
SMC4, NEMP1, MOGAT2, ZCCHC2, RPA1, PKD1, FBXW7, SEMA4A, TAF15, PIM2, LARP4, SLCO3A1, RSRP1, TMCC2, REN, CUX1, TCP11, CACNA1D, ZFAND5, WARS1, SYT13, MNT, VAV3, ASF1B, CEP76,
RNF6, MEF2D, NAA50, BTAF1, ENGASE, GPR17, ATG2B, LAMA4, CYRIA, THUMPD1, KDM7A, P4HA2, TMEM39A, DKFZP586I1420, SGSM3, EGR3, SERPINB2

Decreased expression (262):
DLGAP5, PDLIM1, STXBP2, UBE2D4, ADAMTSL2, ETV3, FGF17, GRTP1, RABEPK, NEUROG1, SIX3, ZFHX4, ATRAID, C8orf33, C12orf43, NME4, SSTR5, CYTL1, GPALPP1, GSR, NUDT3, SIX1, ESPN, SUGCT, RBBP9,
RBMS3, RAD51D, PRDM8, SLC25A15, DCAKD, MYL9, PAAF1, CYP27A1, MDM4, QSER1, PRR4, USP49, PUS7L, HOXD12, PNO1, GRWD1, C5AR2, MSMB, OPA3, HEY1, HHAT, NUBP1, CEP295, FLT3LG, SOX9,
ASB13, TNK1, CALML3, NABP2, NREP, WFDC8, PHC3, LSM12, ARHGEF5, APAF1, CDKN2AIP, PJA1, EIF2S3, BIRC5, SCN5A, AQP6, RFXAP, SIRT5, GBX2, ARRB1, FOXC2, OSGEPL1, KANK3, ALG8, CDKAL1,
CYBA, TAGLN, HBB, PIH1D1, ENSA, AKT1, TBC1D2, TRIM13, AFF3, SEM1, CXCL14, ANO10, METTL8, SMAD9, BDH2, TAS2R10, TM9SF4, PHAF1, CDCA3, PDE6G, TSKU, KCNIP2, CHRNB1, UBL4A, LSM6,
FXN, COX16, CYP20A1, DMC1, UGP2, ADRB1, SHB, ONECUT2, CWF19L1, DHRS12, GLB1, FZD1, DDX31, LDAF1, HAUS4, FANCA, RB1, GATC, POLE2, POFUT1, COG7, KLK15, GUF1, MFAP4, DCAF10,
ARHGEF40, TIMM50, HP1BP3, TIPIN, ABHD14A, KIAA0586, H2BC14, IFNGR2, SNTG2, TBL1Y, ATP7B, ATF7, OSBPL7, EMP3, ERCC8, PRDM9, LRRN3, SPIDR, MUC5AC, PTPRCAP, PRB3, ANGPTL7, KCNQ2, KRT6B, RAB8A,
EDNRA, MNAT1, SLC52A1, TSR2, EMILIN2, OR3A2, NIPSNAP1, DUSP3, DBH, TMEM209, MPV17, HOXA6, RAB3IL1, ZNF639, NTF3, ITGA2, GJA8, METTL16, SORBS3, TBC1D22B, VSX1, PDCD2, AKIP1, SLC14A2, DIMT1,
OR2H2, FSTL3, PCBP4, NAALADL1, MSANTD2, HACD1, TP53, OTUD7B, UTP20, NAGPA, C11orf16, MTMR2, OGFOD1, CDKN3, ACTA2, HTR7P1, RSL1D1, GEMIN6, TRMO, KRT16, TGFB3, THOC6, DNASE1L1, FAM215A, GPX1,
HDAC6, HOXA7, ATP6V0A4, GLT8D2, CHI3L2, NTN3, NHLH2, MAB21L1, UBE2G2, SACS, RMND1, C3orf18, KLK14, ADRA2B, IBSP, GRAP2, ALKBH4, BABAM2, NIP7, COPZ2, DAB1, PYY2, USP7, SCCPDH, PRELID3A,
HPD, ANKRD1, PMVK, ACSS3, DECR2, CENPX, ANG, CCND2, FARS2, CXCR4, DRG2, THNSL2, SEC14L2, RPP30, MPDU1, SPTBN1, TARS2, ARHGAP15, TMEM260, LAIR2, MRPL49, SNRNP27, H1-1, ASPSCR1, HACD3,
DAPK2, SDC2, SPEF1, DLEU1, HK2, KRT5, TPSD1, RENBP, CDK6, LSM2, BFSP1, ANXA6
